# Rimonabant (Hydrochloride)_hTERT-HPNE

Organism: Homo sapiens
Source: Harmonizome dataset Tahoe Therapeutics Tahoe 100M Perturbation Atlas
Set type: drug perturbation
Association: gene-drug perturbation associations by differential expression of gene following drug perturbation
Measurement: gene expression by RNA-seq

Rimonabant (Hydrochloride) perturbation in hTERT-HPNE cell line (Tahoe Therapeutics)

Increased expression (100):
- SPAG9 (sperm associated antigen 9)
- FAM13A (family with sequence similarity 13 member A)
- ELL2 (elongation factor for RNA polymerase II 2)
- ARHGAP21 (Rho GTPase activating protein 21)
- MDM2 (MDM2 proto-oncogene)
- OGA (O-GlcNAcase)
- GOLGA4 (golgin A4)
- SOD2 (superoxide dismutase 2)
- MYH9 (myosin heavy chain 9)
- KDM3A (lysine demethylase 3A)
- DSCAM (DS cell adhesion molecule)
- TM4SF1 (transmembrane 4 L six family member 1)
- SLC2A3 (solute carrier family 2 member 3)
- HMGB2 (high mobility group box 2)
- UBR5 (ubiquitin protein ligase E3 component n-recognin 5)
- USP3 (ubiquitin specific peptidase 3)
- NAMPT (nicotinamide phosphoribosyltransferase)
- TRIO (trio Rho guanine nucleotide exchange factor)
- REV3L (REV3 like, DNA directed polymerase zeta catalytic subunit)
- ZNF292 (zinc finger protein 292)
- NUP58 (nucleoporin 58)
- SPTBN1 (spectrin beta, non-erythrocytic 1)
- ADM (adrenomedullin)
- LCORL (ligand dependent nuclear receptor corepressor like)
- CALU (calumenin)
- HELZ (helicase with zinc finger)
- ATP2B1 (ATPase plasma membrane Ca2+ transporting 1)
- HNRNPA1 (heterogeneous nuclear ribonucleoprotein A1)
- ARRDC3 (arrestin domain containing 3)
- CLINT1 (clathrin interactor 1)
- SUCO (SUN domain containing ossification factor)
- NDRG1 (N-myc downstream regulated 1)
- HIF1A (hypoxia inducible factor 1 subunit alpha)
- HSP90AB1 (heat shock protein 90 alpha family class B member 1)
- NPEPPS (aminopeptidase puromycin sensitive)
- LDHA (lactate dehydrogenase A)
- FNDC3B (fibronectin type III domain containing 3B)
- MARCHF6 (membrane associated ring-CH-type finger 6)
- NPM1 (nucleophosmin 1)
- MXI1 (MAX interactor 1, dimerization protein)
- AP3B1 (adaptor related protein complex 3 subunit beta 1)
- CHD1 (chromodomain helicase DNA binding protein 1)
- ELP2 (elongator acetyltransferase complex subunit 2)
- WAC (WW domain containing adaptor with coiled-coil)
- WDR45B (WD repeat domain 45B)
- DUSP10 (dual specificity phosphatase 10)
- SDC4 (syndecan 4)
- UBA6 (ubiquitin like modifier activating enzyme 6)
- GBE1 (1,4-alpha-glucan branching enzyme 1)
- RAD21 (RAD21 cohesin complex component)
- NBAS (NBAS subunit of NRZ tethering complex)
- ANXA2 (annexin A2)
- APAF1 (apoptotic peptidase activating factor 1)
- RBM39 (RNA binding motif protein 39)
- NGLY1 (N-glycanase 1)
- RNF145 (ring finger protein 145)
- UGCG (UDP-glucose ceramide glucosyltransferase)
- RAB8B (RAB8B, member RAS oncogene family)
- SLC6A6 (solute carrier family 6 member 6)
- PDE4D (phosphodiesterase 4D)
- YTHDC1 (YTH N6-methyladenosine RNA binding protein C1)
- APOLD1 (apolipoprotein L domain containing 1)
- RAB1A (RAB1A, member RAS oncogene family)
- RLF (RLF zinc finger)
- ZNF654 (zinc finger protein 654)
- ATP13A3 (ATPase 13A3)
- ADAM9 (ADAM metallopeptidase domain 9)
- MSI2 (musashi RNA binding protein 2)
- ANLN (anillin, actin binding protein)
- ARL6IP1 (ARL6 interacting reticulophagy regulator 1)
- CAVIN1 (caveolae associated protein 1)
- NIPBL (NIPBL cohesin loading factor)
- SMAD3 (SMAD family member 3)
- QKI (QKI, KH domain containing RNA binding)
- BIRC6 (baculoviral IAP repeat containing 6)
- LOX (lysyl oxidase)
- RASA2 (RAS p21 protein activator 2)
- SRP54 (signal recognition particle 54)
- MAP4K5 (mitogen-activated protein kinase kinase kinase kinase 5)
- GPHN (gephyrin)
- CNOT2 (CCR4-NOT transcription complex subunit 2)
- RARS1 (arginyl-tRNA synthetase 1)
- STAT3 (signal transducer and activator of transcription 3)
- FOXO3 (forkhead box O3)
- PHIP (PHIP subunit of CUL4-Ring ligase complex)
- DST (dystonin)
- CCNL1 (cyclin L1)
- TFG (trafficking from ER to golgi regulator)
- UBE2O (ubiquitin conjugating enzyme E2 O)
- DYRK1A (dual specificity tyrosine phosphorylation regulated kinase 1A)
- NAV2 (neuron navigator 2)
- MYL6 (myosin light chain 6)
- WTAP (WT1 associated protein)
- COPA (coat protein complex I subunit alpha)
- PIK3C2A (phosphatidylinositol-4-phosphate 3-kinase catalytic subunit type 2 alpha)
- PJA2 (praja ring finger ubiquitin ligase 2)
- MAP3K2 (mitogen-activated protein kinase kinase kinase 2)
- MIS18BP1 (MIS18 binding protein 1)
- BZW1 (basic leucine zipper and W2 domains 1)
- FMNL2 (formin like 2)

Decreased expression (100):
VIM, FN1, NALF1, AKAP12, PRKG1, HMGA2, SERPINE1, PAPPA, SPARC, MYO10, TMSB10, COL1A1, COL6A1, HLA-B, CD44, ADAMTS6, PITPNC1, ADAMTS12, INHBA, COL6A3, TIMP1, OXR1, TGFBI, NAV1, COL6A2,
CDH13, LIMS1, CLMP, CXCL8, COL1A2, TIMP2, PDE3A, PDIA3, P4HB, POTEF, PHLDA1, RPS6, GLIS3, DCBLD2, B2M, SEMA5A, CEMIP, FRMD4A, HLA-A, KIAA1549L, TMEM158, FTH1, PRRX1, EGR1, SAMD3,
FBN1, TMEM165, PRSS23, TPM4, EGFR, FOXP1, NCKAP5, HSP90B1, LTBP1, ASPH, TFPI2, NPTX1, LRRFIP1, ADGRB3, TPT1, AGAP1, MYADM, VEGFA, MAML2, RAI14, COL5A3, PKM, SASH1, GAPDH, ARHGAP22,
ROBO2, MAGI2, KCNMA1, WNT5A, FTL, IGF2, GREM1, TANC2, MAML3, ITGB3, RPLP1, ANTXR2, CUX1, EXT1, DNER, OSMR, SLIT2, CD59, PSD3, ITGA11, MAP1B, ITGB1, COL27A1, NRP1, DPYD
